Organism: Homo sapiens
Source: Harmonizome dataset CMAP Signatures of Differentially Expressed Genes for Small Molecules
Set type: small molecule perturbation
Association: gene-small molecule associations by differential expression of gene following small molecule perturbation
Measurement: gene expression by microarray

Increased expression (100):
- SAMD4A (sterile alpha motif domain containing 4A)
- PPP1R3D (protein phosphatase 1 regulatory subunit 3D)
- MT1G (metallothionein 1G)
- ZNF701 (zinc finger protein 701)
- PRM2 (protamine 2)
- CC2D1A (coiled-coil and C2 domain containing 1A)
- SLC9A2 (solute carrier family 9 member A2)
- KCNAB1 (potassium voltage-gated channel subfamily A regulatory beta subunit 1)
- IL11 (interleukin 11)
- S100P (S100 calcium binding protein P)
- RUNX1 (RUNX family transcription factor 1)
- NLGN1 (neuroligin 1)
- ADAM23 (ADAM metallopeptidase domain 23)
- HSPA6 (heat shock protein family A (Hsp70) member 6)
- MT1E (metallothionein 1E)
- KLHL23 (kelch like family member 23)
- PCK2 (phosphoenolpyruvate carboxykinase 2, mitochondrial)
- CHST5 (carbohydrate sulfotransferase 5)
- CD6 (CD6 molecule)
- SLC1A4 (solute carrier family 1 member 4)
- CDKN1C (cyclin dependent kinase inhibitor 1C)
- CABIN1 (calcineurin binding protein 1)
- GTPBP1 (GTP binding protein 1)
- LARP6 (La ribonucleoprotein 6, translational regulator)
- MT1F (metallothionein 1F)
- MT1M (metallothionein 1M)
- BAIAP2 (BAR/IMD domain containing adaptor protein 2)
- EWSR1 (EWS RNA binding protein 1)
- SCIN (scinderin)
- SLC30A1 (solute carrier family 30 member 1)
- DDIT4 (DNA damage inducible transcript 4)
- HSD11B1 (hydroxysteroid 11-beta dehydrogenase 1)
- MT1HL1 (metallothionein 1H like 1)
- H3C11 (H3 clustered histone 11)
- ZNF428 (zinc finger protein 428)
- DRP2 (dystrophin related protein 2)
- AQP3 (aquaporin 3 (Gill blood group))
- CHAC1 (ChaC glutathione specific gamma-glutamylcyclotransferase 1)
- DDIT3 (DNA damage inducible transcript 3)
- PPP1R15A (protein phosphatase 1 regulatory subunit 15A)
- PIM1 (Pim-1 proto-oncogene, serine/threonine kinase)
- SLC22A1 (solute carrier family 22 member 1)
- LRRK1 (leucine rich repeat kinase 1)
- RPL23AP32 (ribosomal protein L23a pseudogene 32)
- TJAP1 (tight junction associated protein 1)
- STEAP4 (STEAP4 metalloreductase)
- ASNS (asparagine synthetase (glutamine-hydrolyzing))
- TRIB3 (tribbles pseudokinase 3)
- CCDC85B (coiled-coil domain containing 85B)
- DISC1 (DISC1 scaffold protein)
- MAF (MAF bZIP transcription factor)
- NUPR1 (nuclear protein 1, transcriptional regulator)
- IL24 (interleukin 24)
- CDKL1 (cyclin dependent kinase like 1)
- CARS1 (cysteinyl-tRNA synthetase 1)
- CD55 (CD55 molecule (Cromer blood group))
- CYP1B1 (cytochrome P450 family 1 subfamily B member 1)
- HTR4 (5-hydroxytryptamine receptor 4)
- ATXN3 (ataxin 3)
- NDUFB7 (NADH:ubiquinone oxidoreductase subunit B7)
- CTH (cystathionine gamma-lyase)
- INSIG1 (insulin induced gene 1)
- GPR68 (G protein-coupled receptor 68)
- SPSB3 (splA/ryanodine receptor domain and SOCS box containing 3)
- NKX3-2 (NK3 homeobox 2)
- SYT13 (synaptotagmin 13)
- IL33R (interleukin 33 receptor)
- KLHL24 (kelch like family member 24)
- CASS4 (Cas scaffold protein family member 4)
- NF1 (neurofibromin 1)
- TLR4 (toll like receptor 4)
- CRLF1 (cytokine receptor like factor 1)
- EPYC (epiphycan)
- SOS2 (SOS Ras/Rho guanine nucleotide exchange factor 2)
- SLC7A11 (solute carrier family 7 member 11)
- MT1H (metallothionein 1H)
- MUC1 (mucin 1, cell surface associated)
- DGCR5 (DiGeorge syndrome critical region gene 5)
- MT1X (metallothionein 1X)
- MARS1 (methionyl-tRNA synthetase 1)
- SMC1A (structural maintenance of chromosomes 1A)
- PER1 (period circadian regulator 1)
- YTHDC1 (YTH N6-methyladenosine RNA binding protein C1)
- PRELP (proline and arginine rich end leucine rich repeat protein)
- ARHGEF2 (Rho/Rac guanine nucleotide exchange factor 2)
- AGO4 (argonaute RISC component 4)
- P2RX1 (purinergic receptor P2X 1)
- GPR183 (G protein-coupled receptor 183)
- IRF2BP1 (interferon regulatory factor 2 binding protein 1)
- SKIL (SKI like proto-oncogene)
- STC2 (stanniocalcin 2)
- CLCN6 (Cl-/H+ antiporter 6)
- KRT6B (keratin 6B)
- L3MBTL1 (L3MBTL histone methyl-lysine binding protein 1)
- RASGRP2 (RAS guanyl releasing protein 2)
- HMOX1 (heme oxygenase 1)
- TMPRSS4 (transmembrane serine protease 4)
- CEBPG (CCAAT enhancer binding protein gamma)
- PDE4B (phosphodiesterase 4B)
- ATF7IP (activating transcription factor 7 interacting protein)

Decreased expression (100):
AAR2, ACTG2, ADAMTS3, ALDH18A1, ARHGDIB, ARRB2, ATG16L1, B3GNT2, BAG4, BCORL1, BHLHE41, BIRC3, BLM, BOLA1, C1orf35, CA5BP1, CASP8AP2, CCNE2, CD83, CDC7, CDH7, DCAF4, DENND1B, DNA2, DNAJC22,
DYNC1I1, EAF2, EFNA4, EHHADH, EMSY, ERN2, F3, FAM111A, FAM114A2, FBXO46, FZD3, GJC1, GRWD1, HELLS, HOXB13, HS3ST3A1, HSPA2, IFIT2, IL7R, INAVA, ITGB2, JMJD4, KLHL3, KLK6, KRT15,
LAS1L, LNPEP, LOC730101, LPAR6, MFSD12, MOCS3, MPI, MTERF1, NACC2, NAT10, NDUFAF1, NETO2, NMNAT2, NOP2, PBX3, PEX26, PIK3C2B, PIP5K1C, POP1, PWP2, RANBP17, RANBP6, RPL13P5, RRS1, SALL2,
SETD6, SETMAR, SIDT1, SLC25A15, SLC25A40, SLC2A10, SLC37A1, SLC5A6, SMAD5, SMUG1, SPEG, TGFB3, TMEM177, TRPM2, TSKU, VPS54, ZDHHC14, ZNF14, ZNF175, ZNF204P, ZNF318, ZNF33B, ZNF576, ZNF668, ZW10

Gene set: alexidine-7397
